Organism: Homo sapiens
Source: Harmonizome dataset CM4AI KOLF21J CRISPRi Gene Perturbation Atlas
Set type: gene perturbation
Association: gene-gene perturbation associations by differential expression of gene A following perturbation of gene B
Measurement: gene expression by RNA-seq

Increased expression (295):
NYAP2 PCDHB4 HGD TOMM20L RIMBP2 SKOR1 KCNJ1 PAX7 ASB10 NEU4 TAS2R1 MFAP4 GPR26 SPINT3 PON1 ADRB2 SLC6A4 SLC5A9 FAM167A ZNF503 CDH5 AKR7L ZNF492 ROBO4 KNG1
IGFL3 CABP4 CD209 PGAM2 SLC23A3 SERF1A PRDM13 CLCN1 LDHC SLC10A6 KRTAP5-5 IDH3G RNASE1 WAS GRM2 GRM6 WFDC13 CD36 SPINT4 ACOT12 TAS2R19 UBE2U NRROS GADL1 BHLHE40
DRP2 B3GALT2 EDDM3A KCNE1 FABP12 LRRIQ4 NPIPA7 B3GNT8 TAS2R13 PASD1 ENPP6 LOC124906892 SRGN SPRR2F PAPOLB PROZ MYPN GC ZNF441 MAGIX ZNF705A ABO ABCA8 GATA2 LRRC72
STX11 POM121L2 DNAAF19 IRF2-DT SMIM35 GLYATL1B ACP4 H2BW2 ODAPH CPHXL2 CES4A ELFN2 PNLIPRP2 SPI1 ELOVL3 TAS1R3 SAMD11 PTPRC PEX5 DDX60L CAPN14 COX7A1 ERAS FPR1 TBX20
OVGP1 NTRK2 NTRK1 FOXL1 SIX3 PCDHB11 EDAR BLNK RBM44 TACR2 SBSN C1QL2 SLC45A2 GZMM TLR8 IL6 ZNF575 ZNF570 SIM2 CKM HMGCLL1 ZMYND10 CDC20B QNG1 CDHR5
IL21R CAMK2B CAMK2A GOLGA6B C16orf78 MEFV APOC2 PSKH2 PCDHGA4 NXNL1 LCNL1 ZNF474 CMTM5 OR3A3 MORC1 MORC3 VAX2 CCL25 TMEM132D RSAD2 GAGE10 CLIC5 MRLN PCDHGA3 PCDHGA2
LMOD2 DAPL1 HIGD2B PLCD4 PCDHGB2 RGS8 ORM2 NMBR SLN CLUL1 FAIM2 SERPINB8 CLEC18A NR5A1 ANKRD53 VWA3B ANKS4B ZCCHC18 ZCCHC12 COL6A5 TTC16 KLK4 SPEF1 FGR ARL13A
RBM20 ANKRD55 ZNF835 FOSB WDR72 PRR15L ACKR1 CD8A APOL6 SDSL LIMS3 CD80 PADI1 ZNF648 USP17L7 PPP1R36 APOL3 FOXP3 NLRP1 ANKRD62 PRSS53 OR51Q1 GPD1 SLC51B ICAM2
AGO3 CLCA4 ACKR2 SH2D5 VEGFD NR4A3 NRIP2 RGN NPIPA2 PCSK4 APBA2 COPS5 VSIG1 ABCG1 SRP72 UBXN11 CCNG1 ZNF398 HMGB4 CD164L2 GOLGA2 NDUFB11 GRIN2B SRPK2 ARFGAP2
FXYD7 VCF2 ZNF219 CMTM2 GNG12 USP44 KCTD8 NOS1 FBXO25 HSPA2 POLN STK11IP MIS12 UNC45A STK38 AGPAT4 NR1H3 PLD6 B3GALNT2 XKR4 RAB3A CR1 SNCB PRPF3 SLC12A1
RASSF7 SLC36A1 TRERF1 H2BC21 SNX1 NPC1 SF3B4 RSPO4 CEP135 PARP11 RPA3 GCAT LPAR4 TGFB1 ZNF283 SH3BGRL ARK2N POLR2J ITGB1BP1 AAAS COL10A1 ADAMTS16 PKP4 TMEM201 DNAH10
MRPL12 TENT4B WDR48 CHRM2 PCDHA4 TXNRD2 TMX3 ESPN CLN5 ANO7 KIAA0825 KDM5A CACNB4 LHFPL1 RNF145 COL27A1 ZEB1 WAPL ZNF724 SRSF6

Decreased expression (120):
CHST7, LNX1, SCCPDH, SIMC1, PRAM1, KTN1, CBR4, TMEM74B, ACTR1A, SCN1A, RAB4B, CHAC1, MED12, ABI3, GPATCH8, RTL8B, H3-3B, GFER, ODC1, DNAJC28, CFAP144, PIK3IP1, C3orf49, LRRC37A, RPS4X,
TAS2R31, F13A1, LHCGR, DEGS2, TNMD, SLC28A1, LURAP1L, FGF20, SNAI2, PANO1, MCOLN3, SHISA7, RXFP1, DCAF4L1, FOXA2, CLEC6A, TNFRSF18, APOBEC3G, KLK5, ZNF222, SIM1, TMEM31, YPEL4, AFG1L, DNAI7,
CFAP418, ARG1, ANKRD42-DT, TFAP2E, CTF1, GGTA1, TBX6, LYG2, CLRN1, GET4, PRRT4, SLC7A9, MGAT4A, HNRNPK, CC2D1A, COL18A1, NCR1, AKAP8, TMEM62, LOC730098, FASTKD5, RPL17, RALGAPA2, PAMR1, CHSY3,
ADA2, IVNS1ABP, PRKD2, GTPBP3, USP8, TMEM216, CALCRL, PDE11A, SDR42E1, CMYA5, GPALPP1, FSD2, TMEM253, MAFF, ACOT6, ARF5, CLGN, STRAP, FBXO28, ZCCHC24, RMC1, STX18, RPL36AL, B3GALT4, GOT1,
TRAIP, TTC38, ZNF439, STAM2, DAZAP2, PDPK1, PLEKHF2, SVBP, AGO2, SLC7A7, STEEP1, FKBPL, CHGA, TYW1B, PTS, WDR81, NCOA7, ZNF304, RCOR2, NR6A1

Gene set: NETO2
neuropilin (NRP) and tolloid (TLL)-like 2. This gene encodes a predicted transmembrane protein containing two extracellular CUB domains followed by a low-density lipoprotein class A (LDLa) domain. A similar gene in rats encodes a protein that modulates glutamate signaling in the brain by regulating kainate receptor function. Expression of this gene may be a biomarker for proliferating infantile hemangiomas. A pseudogene of this gene is located on the long arm of chromosome 8. Alternatively spliced transcript variants encoding multiple isoforms have been observed for this gene. [provided by RefSeq, Jan 2011] (NCBI Entrez Gene Database, 81831)
